Organism: Homo sapiens
Source: Enrichr library RummaGEO DrugPerturbations 2025
Set type: genes differentially expressed after treatment with a drug or compound
Resource: https://rummageo.com/

Up-regulated or higher (489):
CSAG2 ELF3 HOXC9 AKR1B1 S100A14 JAM2 ARPC1B EMSY HNRNPU RRM2 RPS20 SQSTM1 DSPP CHGA PNISR ZNF750 CCNG2 ELAPOR1 N4BP2L2 GCM1 NBPF10 MYO6 MEOX1 FBXO31 IL36RN
ARHGAP18 TPT1 PLB1 SULT2A1 KAT14 ELL KRT9 TLE3 TRIM63 CXorf65 KMT2A TBC1D9 PDE12 CANX MNMIP1 KIF20B PALS1 LAMB1 NAA50 FZR1 RAI14 MIURF LLPH HEXIM1 ODAM
PEX10 ANKHD1 RAB30 NUFIP1 CLIC3 GOPC NPC2 GAN ING3 KLHL5 NSD3 NKAPD1 EGFR SETD3 ERVV-1 YTHDC1 WSB1 TOR1AIP2 TRPM1 WDR45 PTGR3 JCAD FOXG1 AMOTL1 LPCAT2
SLC35E3 KMT2B TMEM54 MACROH2A1 SLC26A2 CEP78 SDHA PKP2 HTRA4 TSC22D1 MESD LRRC3 LYPD2 SMARCA2 GGCX HOOK3 SFTPA2 MICALL1 KIF21A FBLN5 SLC28A3 NOP56 ALPG CCDC28A CKLF
CEP55 C1orf105 XAGE3 UBE2Q2 SLFNL1 ACKR2 PDZK1 BAZ1A BRD2 HACD2 CDK11B AJUBA KCNN4 ZNF367 FNIP2 CDC42BPG AXDND1 DTX4 ITGB2 CTSL NENF GNB4 KMT2C DBR1 ARL6IP1
ARL4C SMARCC2 NPIPB2 TRIM4 COLEC12 PITX2 CTSV SREK1 FDX1 ZFP91 PIK3C2G FAM107B TFRC HSF4 WNT6 HOXC13 COX20 LEPROT TAF3 INSL4 SRRT NAP1L1 TXNRD1 TKTL1 SLC7A8
WWC1 SLC5A3 CNDP2 CD55 PHAF1 MAB21L4 TRIM55 GATA6 UPK3B PEG3 DAAM1 LMF2 CCSAP KDM3A TMOD3 SIM1 USP9Y OBI1 TEKT5 ZNF646 CD99 ERVW-1 RAB21 ATP5MG FST
APOD WNT7B DYNC1I2 FYB1 LRRC58 ANXA2 VPS37B BASP1 TOB2 CLPTM1L EMP2 MGLL PNN OLFML1 ANXA8L1 SMIM14 TMEM123 TRMT2A SPOPL LRP6 NECTIN4 TRIM13 KRR1 POLH UBE2B
EPAS1 MPZL1 KPNA3 ODR4 FAM110A ANP32B NCF4 MED10 TSC22D2 STX3 EZH2 BNIP3L TRIP10 CMTM4 POLE3 RAB31 FHL2 GM2A PPP1R3G PSTPIP2 SPRYD7 CRYBA2 SLC35A2 EAF1 FRMD1
TRABD2A SNAP29 CASP14 CBFB TMEM185B TSPAN1 BRD9 RBM23 RB1 NR2F1 OSR2 RBM47 HERPUD1 PTN LY6G6C CSNK2B S100A7 DSG2 TBC1D4 DNAJC21 UBAP2L CUL4A MRFAP1 MARCHF6 SLC25A36
SNRNP25 CALD1 STK17B ERVFRD-1 ZFP36L1 CTNNAL1 STRN TINCR PLEK2 RAB3IP FOSL2 LRP2 SERTAD4 ZNF503 TACC1 TIMP3 ZDHHC14 PXT1 SVOP DSTN UTY RPN1 HDGF LHFPL3 NSUN2
CDX2 MOGAT2 CXorf49B NCAPG VGLL1 LIMA1 POGK MAGEA12 BICD2 ESCO2 IL27 CAB39L TFEB CSAG1 MAGEA2 EDNRB OSBPL11 ERO1A PPP1R12A ATP2C2 DOCK8 THSD7A JAG2 A4GALT ATP6V1B1
MED19 MAN1A2 ZFY LAMB3 SLBP SLC7A4 SRPK1 RAPGEF2 CHRM5 ZNF148 RHOU BCO1 CEP85 HSPB8 TM7SF3 CDKN2C DYRK2 CCP110 ARHGAP5 TOPBP1 CNOT2 PICALM MRPL36 GRHL3 LRRC61
GATA2 SLU7 RFC3 MED4 RPL21 SERTAD2 BPNT2 MYD88 SLC16A10 TMEM94 ADAMTS1 CDKN1B DYNLT3 IL6ST MKI67 GGTA1 MBNL3 HLA-DRB3 CDH5 EXPH5 MDM2 MITD1 CEP152 FRMD4A JPT2
CSAG3 LEP NPFFR2 TMBIM4 DUS4L-BCAP29 PEAK1 FOXRED2 BKGD KCNV1 GXYLT1 ERC2 APLP2 SMIM13 MAP1LC3B ADCY10 NBPF6 FAM120A RAB11FIP1 NEDD9 ATP6V1A BTBD7 MYL4 HPS1 NEURL3 MFAP1
SCAF11 ASXL1 GSAP ETS2 TCEAL4 RPL30 MAGEA6 TUFT1 FAM13A FBXW7 MYOD1 ARPC5 VNN2 RGS16 PALM2AKAP2 SHTN1 TYRO3 ACBD3 PERP WDR26 TDG TMPRSS13 LRATD1 HP1BP3 UBE2H
ANKRD33B LRRC1 PPP1R10 SLC44A2 ZC3H13 AMOTL2 NBPF1 PTGDS RPL14 CEP295NL PPME1 PALLD GPR37 TNF MIER3 CCN5 TRPM6 EIF1AY GPANK1 RBM26 FAM111B CHML KCNJ13 TAF8 ATP10D
EPS8L2 GLB1 ATAD2 NDFIP2 PTTG1IP RNF17 TMEM59 DRAM1 CANT1 SERPINB9 PLA2G2F DNAJC9 TLE4 STT3B HBG1 NR6A1 TRAM2 COMMD3-BMI1 NPPB DSC3 ZBTB7B RDX PGAP1 HSPH1 STC1
APOL4 AMOT TPD52L1 DHDH CRACDL RIPK1 ELF5 FTL WNT7A ICMT RAB14 TCEAL9 PGC LY6D CRYBG2 DHX34 ARRDC3 MEAK7 MYH9 MED6 CUL4B PXDC1 KCNH1 DLX5 ZFC3H1
MORN3 IQGAP1 CYP2C18 TMEM138 RAP1B TRMT6 KDM5D C2orf72 CAND1 GPR78 CCDC92 CAMSAP2 ARHGAP10 S100A6

Down-regulated or lower (898):
N4BP3, EPDR1, DNM1L, SLC66A3, OLFM1, SLC25A11, PTPDC1, PDE9A, HIGD1A, PDF, FILIP1, CCDC18, SLC16A2, SETD5, SALL1, RHOQ, FYN, CDKN1C, RAB32, PHGDH, NES, FBXO17, DNMT3B, H1-1, MYEF2,
EGR1, MIEN1, NUDC, ZNF132, ELOVL4, XXYLT1, BAMBI, DPPA5, GFM1, BCAS2, TUBB2A, LHFPL3, GATA5, SCARB1, FOXP1, ETV1, COA1, POLE4, SUSD3, PLAAT3, ZNF792, WNT5B, ZMYM2, APOO, TTC39B,
DUSP6, PTGR1, NINL, DRC11, CPXM2, ZNF419, MRPL51, TUBGCP5, SEPHS1, GALNT8, PPP1CC, CLSTN1, LRRC4B, CACNG7, CHIC1, DHRS4, UQCR10, RCN1, LHFPL1, KLF7, ZNF853, H2BC4, FZD7, CCDC167, ARMH4,
TCF7L2, CACHD1, CD81, EGFL6, RIIAD1, GSPT2, LARP6, ACADSB, PSMB6, COL20A1, CLDN10, DNAI7, ZNF486, KCNK15, SOX2, CYB5A, ENPP5, RPS6KA2, PTP4A3, DTD1, LARS1, PODXL, TBCA, HUS1, HYCC1,
MAP3K13, BICD1, CNBP, CCDC88A, TESC, ZSCAN10, NUP88, SLC25A23, DENND10, CD1D, TOMM7, VPS8, IFRD1, PSIP1, LMNB2, SLC4A1AP, SDC2, STK39, WDR77, IFFO1, PPP1R16B, GSTM1, NCBP2AS2, AACS, TMT1B,
SPINK5, DPYSL4, SLC44A1, GPSM1, RNF41, SAMHD1, NAT10, SEMA6B, NDUFA7, SDSL, PCDHB5, DMAC1, ACTR5, VCL, SMIM43, SLC7A3, BTF3L4, NUDT3, MAGED4, TMEM216, CAPN5, NKX6-1, CKB, SPINK2, TRIB3,
MAP2K5, TRIM14, AIFM1, PTMA, CXXC4, AKR1B10, RNF7, ZNF570, AKNA, VIM, XRCC5, EIF4E3, TOX3, GARS1, CFDP1, COX18, CENPH, DPH5, NRIP3, GAD2, PPP6R3, CHST1, KAT7, SMARCE1, HOXA7,
GRIA1, MTF2, FOXL2, TTLL7, ZNF90, JARID2, SLFN12, DYRK4, ZDHHC4, STK33, BST2, PPIC, GSTO2, CPE, EPHB6, SRSF12, GPX8, TFB1M, MEIOB, SLC10A4, TDRD5, MUC12, SEMA6A, TSTD1, DPH6,
PKN1, ZNF404, A1BG, CAPRIN2, MT1M, OGDHL, ELOVL5, MAP1B, TARS1, WARS1, CAVIN3, PCDHB16, GDAP1L1, KCNN1, SEMA3A, IBTK, COL25A1, GPX3, CSE1L, MAPKAPK3, AJAP1, CCDC15, STAC2, PSMA2, KCNT2,
MID2, COMTD1, MALSU1, SMIM18, ADA2, RPL41, PITPNA, CIRBP, LOXL1, GPRC5B, VENTX, EPHA1, DBN1, NDC1, MT1G, GNAI2, CCDC71L, GDA, RASL12, NPIPA5, EID1, COL6A1, F8A1, CHEK2, SLC38A1,
MACROD1, LPAR1, H4C15, FGF13, IGFBP3, ZNF334, PCYT2, SYT6, KIF5C, MTMR9, ARAP3, UTF1, MAD2L2, CCDC25, UBXN10, SPATA6, C14orf39, NKAIN1, RPL39L, QDPR, MAGEB2, CCT6A, CDHR1, CCND2, RAVER2,
PAFAH1B1, DES, STAT5A, TCEAL8, ARF3, FGF19, ARRDC4, KIF1A, ATPAF1, ZNF483, PDGFA, LRRN1, KDM2B, CAMKV, IFITM3, WDR12, MARCKS, PARP12, GNG7, NXN, H1-5, AGK, ALKBH3, SHC3, SEZ6L2,
NCOR2, TMEM53, HNRNPDL, ADAMTS2, GOLIM4, SERPINE2, CCL2, EIF4EBP1, EARS2, LEFTY1, MRPS23, CDRT4, BBS7, MRPS16, ATIC, ADH5, PPP1R1A, IFIT5, SCG3, CCDC172, YWHAB, WDHD1, PRDX4, ELP6, IGDCC3,
MYO1D, SLCO1C1, BCKDK, RTL8B, MPV17L, VRTN, IGLON5, SCNN1A, ATP10A, ASNS, DENR, ANXA5, PHB2, NME5, RAD50, JAML, BMPR1A, GJA1, LRIG3, CLEC4D, BCAN, ZSWIM6, H2AC4, TXNDC17, SVEP1,
PCDH18, TADA2A, COXFA4, CHAC1, SCRN1, LGALS3BP, HLA-DRB3, MPP3, PLXNA4, ACOT11, GRB14, SYT17, SSR3, GAS7, SPRYD4, GLO1, ALDH3A2, MRPS18C, SARS1, ERGIC1, RAB37, H1-0, LNP1, NFE2L1, MRPS25,
GBGT1, WSCD1, SHC2, ZRSR2, IGFLR1, DKK3, EMC10, PRELID2, AARS1, CHST4, SIKE1, MED12, MN1, RNASEH2A, MRPL48, ARL4D, DCAF13, ARL4A, BCL7A, VCAN, ASB1, TIMP1, NLRP7, KCNS3, SLC16A9,
SLC16A1, CDC50B, RUNX1T1, AMN1, LRRK1, GFPT2, MMP24OS, EIF1AX, MACF1, GINS2, CA8, IGFBP4, PTPN5, MEGF10, GABRG1, ERP29, TMEM215, DHX33, ANO4, UPP1, ALDH2, SOX21, OTX2, ZNF671, KIF1C,
MID1IP1, HRC, TMEM98, NME4, NAP1L2, PTGES3, DIAPH2, NXF2, WDR55, DGCR6L, MDK, PRDM14, SFPQ, GRID1, TBC1D16, TLCD3B, AEBP1, DLGAP3, CTBP2, GARIN5A, DHCR24, YARS1, MICOS10, MAP3K21, KITLG,
AP2B1, HIPK2, ADAMTS4, CYCS, FERMT2, IDH1, UNC5D, SHPK, CACNA2D1, NHS, L1TD1, ZMYND8, EPHB2, PRAC1, SCFD2, LRP3, STOM, LIM2, VSIG10, TIMM22, GLIPR1L1, RPL22L1, AKIRIN1, HSPB1, MYO10,
GRPEL2, CKAP4, ASL, GABBR1, IARS1, ZNF462, SERPINA5, CDCA7L, HOXB13, PHKG1, GLI2, ASRGL1, CCT4, LARP1B, MUCL3, SMARCA1, CCDC80, KYAT1, TERF1, SLC2A4, REST, LTA4H, PCDHB12, POGLUT2, SCG2,
ZNF423, CHODL, ZNF354C, SRSF7, ANKRD11, MSH6, RCAN2, FGD4, C1orf52, FAM222B, EPHA4, HLA-A, NOS1AP, ENPP4, ALCAM, FAM114A1, GASK1A, HRH2, SAT2, RMND1, DPYSL3, CALM3, RESF1, ENO2, NDUFC1,
LPIN3, C1R, TMEM47, SLC25A46, PXDN, CAVIN1, SORL1, RPL27, WDR5, EMB, TSR2, OXCT1, CARS1, MRPL15, APCDD1L, AIDA, INPP5F, BARX1, PPP1R1B, DDX56, SLC19A1, SLC24A5, PDZRN3, ZNF35, TUBE1,
USP22, RHOT1, PBX1, NIBAN1, EN1, OLIG2, TSPAN33, CRIPTO, KLK13, GEMIN7, SMIM10L2B, HMGN5, APBA2, KCNJ12, TSPAN18, GPX7, MLEC, EIF2B3, IRX1, PSAT1, PDHA1, AKAP7, NUDT16, EXOSC9, STAB1,
GPR27, CHST11, NASP, PLAAT1, ZNF814, ARL10, LPAR3, HSP90AB1, NMUR1, DCLK1, FANCD2, PRKAR2A, ZNF256, CTHRC1, TIMP4, TMEM200A, RND2, GEMIN8, LARS2, CHST8, ZNF502, PAPSS2, PLEKHA5, SPARC, GRK6,
HOXB1, ALDH1L2, ZNF711, EBNA1BP2, POLR2K, DDIT4, ARMCX1, CENPV, SMARCA4, TNRC6C, TSPO, TAFA5, COL26A1, KDR, NSRP1, CCN3, VPS37D, ZNF512, EXT2, SNRPN, EIF1, CHLSN, HLTF, FBP1, SLC7A1,
CZIB, HERC2, CA4, RBBP7, CNIH4, PDLIM4, SMIM7, MTDH, STOML2, SBK1, AVL9, SLC43A3, HAGH, IRAK1BP1, ANAPC16, IQGAP2, SMOX, FKBP1B, ZNF682, NPL, SFRP2, ZSWIM7, COL6A2, PELI2, CNMD,
TCN2, DDIT3, TTYH1, LASP1NB, RHBDD1, COX11, RASGEF1C, TEX30, HMX1, TFPI2, AGPAT4, RNF114, CCNB1IP1, CPXM1, AK4, GET4, ATP6V1E2, ARMCX2, IVD, GPT2, NUDT11, HS3ST3A1, VSTM2A, RALA, LIMD2,
DBT, BCAT1, MAGED4B, EIF4A2, RTRAF, GOLPH3L, PRELID1, GLG1, SF3A3, RPF1, MYOZ3, TXNIP, YME1L1, LEFTY2, GLT1D1, NIPSNAP2, RPL23, TRIM24, YIF1B, AMZ2, TLL2, H2BC9, B4GALT5, BBS9, HSP90B1,
C19orf85, ZNF560, TMEM35A, NETO2, MYO3A, SH3RF3, ADD2, CHST12, SMIM32, FAM171A1, ZIC3, LACTB2, XPC, KCNA5, MAPKAP1, EIF2S3, C12orf76, RPL5, RND3, ACOT7, ZNF22, MMP28, TUBA1A, CAMLG, EIF4G3,
RASGEF1A, CD24, ATCAY, EFNB3, BRK1, CXCL12, MAPRE2, AUTS2, ZNF134, PARM1, NHLRC2, EIF4A1, NACA, BSCL2, RPP25, SAE1, CCZ1B, SMIM10, OSBPL5, ACCS, MARS1, ARPC4-TTLL3, NPTX2, ZNF300, SNX7,
NLRP2, SNX21, MAPK1, BCL11B, SLC17A9, RAB3B, ABI3, RSPH10B2, MAP7D3, SESN3, GABRB3, WIPF3, ALDH6A1, EHD3, ADGRL1, SSC4D, SYAP1, ANXA6, DARS1, RAB39B, PIM2, PSMD1, POU3F1, SCO1, MRPL10,
MMP9, NDN, WNT3, PTPN9, RBMX, GADD45GIP1, CRMP1, CXXC1, TMEM120B, MGST1, SH2B3, SERINC5, TP53I11, CDH15, PTGS1, PYGB, UGP2, DMKN, UBXN11, UNC119, PIK3AP1, PCSK9, ZNF98, CERS6, TUB,
FZD9, UNC5A, EPB41, NANOG, PCIF1, PARK7, EBF4, SYN3, FAM216A, CRABP2, GLI1, UGT8, BEND4, PABPC4L, ECEL1, LSM4, RRP12, SERINC3, ATRX, FRA10AC1, LDOC1, ID4, FBXO2, SERBP1, MRC2,
POU5F1, UACA, NCS1, TSEN15, USP51, NKX1-2, CXADR, TCEA1, UCHL1, ARG2, H1-3, DCP1B, PCOLCE2, GABRA5, ZIC5, TRIB2, LINGO2, FGFR1, BMERB1, SALL2, PTPMT1, PRDX2, MTHFD2, HSPA4, MT1H,
ITPR2, PMEPA1, LYRM7, TAMALIN, SMARCC1, NCOR1, EDA, CDKL5, RNF187, RDH12, EXTL2, RBPMS2, TTC39C, TRNP1, SHMT2, CHGA, NECAB1, PPP1R26, GAP43, YWHAE, TBKBP1, CCNA2, SPOCK1, SURF6, TRIM44,
HDAC7, ASCL1, GALP, LRRC59, SULF1, UNC5B, MRPS35, NIPSNAP1, SCAMP1, MAGEH1, EPHX2, THY1, TMEM92, PHACTR4, RET, PLP1, GGCT, EML1, RPA3, DFFA, SLC5A2, MT1E, RPL15

Gene set: GSE216043 11 V 2 CISPLATIN HUMAN
Study: GSE216043
